Gene list: CRCGN015_MCF10A.WT.HP_24H:D21
Species: Homo sapiens
Database: Harmonizome dataset Carcinogenome Chemical Perturbation Carcinogenicity Signatures
Description: coumophos 10.81 um perturbation at 24 h in MCF10A.WT.HP (Carcinogenome)
Set type: small molecule perturbation
Association: gene-small molecule perturbation associations by differential expression of gene following small molecule perturbation
Measurement: gene expression by L1000 assay

Increased expression (12):
- STAP2 (signal transducing adaptor family member 2)
- COMP (cartilage oligomeric matrix protein)
- RAI14 (retinoic acid induced 14)
- POLR1D (RNA polymerase I and III subunit D)
- CCL2 (C-C motif chemokine ligand 2)
- RELB (RELB proto-oncogene, NF-kB subunit)
- MOXD1 (monooxygenase DBH like 1)
- EDEM1 (ER degradation enhancing alpha-mannosidase like protein 1)
- GPER1 (G protein-coupled estrogen receptor 1)
- LRRC47 (leucine rich repeat containing 47)
- RPS6KA1 (ribosomal protein S6 kinase A1)
- CCN2 (cellular communication network factor 2)

Decreased expression (12):
- HMG20B (high mobility group 20B)
- REEP5 (receptor accessory protein 5)
- PSMB8 (proteasome 20S subunit beta 8)
- MSMO1 (methylsterol monooxygenase 1)
- ARID4B (AT-rich interaction domain 4B)
- CD81 (CD81 molecule)
- MSN (moesin)
- RALGDS (ral guanine nucleotide dissociation stimulator)
- MFSD12 (major facilitator superfamily domain containing 12)
- PPP2R3C (protein phosphatase 2 regulatory subunit B''gamma)
- HMGCS1 (3-hydroxy-3-methylglutaryl-CoA synthase 1)
- INSIG1 (insulin induced gene 1)
